Organism: Homo sapiens
Source: Harmonizome dataset CMAP Signatures of Differentially Expressed Genes for Small Molecules
Set type: small molecule perturbation
Association: gene-small molecule associations by differential expression of gene following small molecule perturbation
Measurement: gene expression by microarray

Increased expression (96):
AAMDC, ADGRB3, ADORA1, ADRB3, ANKRD2, ANTXR1, APAF1, APOF, ARHGEF17, BMP5, BRME1, BTF3P11, C22orf46P, CA9, CALCRL, CAMSAP1, CASP10, CCL20, CD4, CD47, CFAP70, CLTCL1, CNKSR2, CPNE6, CREBZF,
CRISP2, CRTC1, CTNNA2, CTSS, CXCL2, CXCL3, DCHS1, DMBT1, DMPK, DNAH7, DUSP1, EPYC, GALC, GPR162, GRAP, GREM2, HEG1, HFE, HHLA1, HLA-DRB1, HS3ST2, ICA1, IMPG2, ITPR3, JUND,
KCNK15, KIF17, KLHL22, LAIR1, LRCH1, LUM, MED25, NEUROD6, NNMT, NPTX1, NRL, PALM, PBX2, PDE9A, PDLIM5, PER1, PIEZO2, PKNOX2, POU5F1B, PPBP, PPP1R37, PRDM1, RAB11FIP3, RHCE, RPL10,
SCN1A, SIRPB1, SIRT5, SKIL, SLC24A1, SNCG, SSTR1, TAOK1, TEX14, THTPA, TM4SF4, TMPRSS6, TNFRSF10C, TPM3, TREM1, TRIM48, TRPV4, TTLL1, UBE2I, WFDC1, ZC3H13

Decreased expression (99):
- KRT4 (keratin 4)
- DENND4A (DENN domain containing 4A)
- THRAP3 (thyroid hormone receptor associated protein 3)
- ASPSCR1 (ASPSCR1 tether for SLC2A4, UBX domain containing)
- FBXO31 (F-box protein 31)
- ACADS (acyl-CoA dehydrogenase short chain)
- LIFR (LIF receptor subunit alpha)
- TENM4 (teneurin transmembrane protein 4)
- ZC2HC1C (zinc finger C2HC-type containing 1C)
- GRB7 (growth factor receptor bound protein 7)
- TRDMT1 (tRNA aspartic acid methyltransferase 1)
- TBL1XR1 (TBL1X/Y related 1)
- COX6A2 (cytochrome c oxidase subunit 6A2)
- SLC68A1 (solute carrier family 68 member 1)
- SLC16A6 (solute carrier family 16 member 6)
- TXK (TXK tyrosine kinase)
- HROB (homologous recombination factor with OB-fold)
- SMAD7 (SMAD family member 7)
- LIN7B (lin-7 cell polarity scaffold B)
- AMDHD2 (amidohydrolase domain containing 2)
- PTPRS (protein tyrosine phosphatase receptor type S)
- CLSTN3 (calsyntenin 3)
- ALDH3A1 (aldehyde dehydrogenase 3 family member A1)
- IFI6 (interferon alpha inducible protein 6)
- ZNF629 (zinc finger protein 629)
- ZNF37BP (zinc finger protein 37B, pseudogene)
- MCTP1 (multiple C2 and transmembrane domain containing 1)
- CORO1A (coronin 1A)
- GMPR (guanosine monophosphate reductase)
- CDH7 (cadherin 7)
- ZNF529 (zinc finger protein 529)
- S1PR1 (sphingosine-1-phosphate receptor 1)
- EXD3 (exonuclease 3'-5' domain containing 3)
- C5 (complement C5)
- H3C10 (H3 clustered histone 10)
- BICC1 (BicC family RNA binding protein 1)
- SPTBN2 (spectrin beta, non-erythrocytic 2)
- FBRS (fibrosin)
- SCIN (scinderin)
- PHC1 (polyhomeotic homolog 1)
- PLSCR4 (phospholipid scramblase 4)
- RASL11B (RAS like family 11 member B)
- LRRC37A4P (leucine rich repeat containing 37 member A4, pseudogene)
- SELENOP (selenoprotein P)
- ARID4A (AT-rich interaction domain 4A)
- MATCAP2 (microtubule associated tyrosine carboxypeptidase 2)
- ABCA7 (ATP binding cassette subfamily A member 7)
- NOL10 (nucleolar protein 10)
- CLUHP3 (CLUH pseudogene 3)
- FBXO46 (F-box protein 46)
- ZNF747 (zinc finger protein 747)
- LRP3 (LDL receptor related protein 3)
- PACS1 (phosphofurin acidic cluster sorting protein 1)
- ANKH (ANKH inorganic pyrophosphate transport regulator)
- DGKE (diacylglycerol kinase epsilon)
- MMP2 (matrix metallopeptidase 2)
- HERC3 (HECT and RLD domain containing E3 ubiquitin protein ligase 3)
- CSRNP3 (cysteine and serine rich nuclear protein 3)
- CYB5R4 (cytochrome b5 reductase 4)
- KIAA0753 (KIAA0753)
- ADAMTS5 (ADAM metallopeptidase with thrombospondin type 1 motif 5)
- SLAMF7 (SLAM family member 7)
- SCAMP5 (secretory carrier membrane protein 5)
- ZNF639 (zinc finger protein 639)
- H2AC15 (H2A clustered histone 15)
- TUBA4B (tubulin alpha 4b)
- H2AC17 (H2A clustered histone 17)
- ADCY6 (adenylate cyclase 6)
- DTX2 (deltex E3 ubiquitin ligase 2)
- CCNJ (cyclin J)
- GNG7 (G protein subunit gamma 7)
- ARID3B (AT-rich interaction domain 3B)
- MNX1 (motor neuron and pancreas homeobox 1)
- PTGFR (prostaglandin F receptor)
- AOC2 (amine oxidase copper containing 2)
- TMEM209 (transmembrane protein 209)
- IL11RA (interleukin 11 receptor subunit alpha)
- TSNAXIP1 (translin associated factor X interacting protein 1)
- CFAP45 (cilia and flagella associated protein 45)
- PALMD (palmdelphin)
- UBTD1 (ubiquitin domain containing 1)
- MAP3K2 (mitogen-activated protein kinase kinase kinase 2)
- MANSC1 (MANSC domain containing 1)
- B3GNT2 (UDP-GlcNAc:betaGal beta-1,3-N-acetylglucosaminyltransferase 2)
- OLFML2B (olfactomedin like 2B)
- PAIP2B (poly(A) binding protein interacting protein 2B)
- NPY1R (neuropeptide Y receptor Y1)
- CDK3 (cyclin dependent kinase 3)
- TSC22D4 (TSC22 domain family member 4)
- CD68 (CD68 molecule)
- PMCHL1 (pro-melanin concentrating hormone like 1 (pseudogene))
- IL12A (interleukin 12A)
- EML4 (EMAP like 4)
- GPR21 (G protein-coupled receptor 21)
- H3C2 (H3 clustered histone 2)
- ZNF671 (zinc finger protein 671)
- TNFSF15 (TNF superfamily member 15)
- CEP162 (centrosomal protein 162)
- VGF (VGF nerve growth factor inducible)

Gene set: parbendazole-3799
